# BRD-K36737713_AG 957_VCAP_6.0_h_10.0_um

Organism: Homo sapiens
Source: Harmonizome dataset LINCS L1000 CMAP Signatures of Differentially Expressed Genes for Small Molecules
Set type: small molecule perturbation
Association: gene-small molecule associations by differential expression of gene following small molecule perturbation
Measurement: gene expression by L1000 assay

Increased expression (87):
- 1060P11.3
- AARS1 (alanyl-tRNA synthetase 1)
- ABHD4 (abhydrolase domain containing 4, N-acyl phospholipase B)
- AKR1B1 (aldo-keto reductase family 1 member B)
- AKR1B10 (aldo-keto reductase family 1 member B10)
- AKR1C1 (aldo-keto reductase family 1 member C1)
- AKR1C2 (aldo-keto reductase family 1 member C2)
- AKR1C3 (aldo-keto reductase family 1 member C3)
- ANPEP (alanyl aminopeptidase, membrane)
- ARMCX3 (armadillo repeat containing X-linked 3)
- ASNS (asparagine synthetase (glutamine-hydrolyzing))
- ATF3 (activating transcription factor 3)
- ATF4 (activating transcription factor 4)
- BAG3 (BAG cochaperone 3)
- BMP6 (bone morphogenetic protein 6)
- CAPN6 (calpain 6)
- CARS1 (cysteinyl-tRNA synthetase 1)
- CD55 (CD55 molecule (Cromer blood group))
- CDKN1A (cyclin dependent kinase inhibitor 1A)
- CDKN1C (cyclin dependent kinase inhibitor 1C)
- CEBPG (CCAAT enhancer binding protein gamma)
- CEMIP2 (cell migration inducing hyaluronidase 2)
- CHAC1 (ChaC glutathione specific gamma-glutamylcyclotransferase 1)
- CLIC4 (CLIC family member 4)
- DDIT3 (DNA damage inducible transcript 3)
- DDIT4 (DNA damage inducible transcript 4)
- DNAJB1 (DnaJ heat shock protein family (Hsp40) member B1)
- DNAJB9 (DnaJ heat shock protein family (Hsp40) member B9)
- EIF5 (eukaryotic translation initiation factor 5)
- FGFR1 (fibroblast growth factor receptor 1)
- GAB2 (GRB2 associated binding protein 2)
- GCLM (glutamate-cysteine ligase modifier subunit)
- HERPUD1 (homocysteine inducible ER protein with ubiquitin like domain 1)
- HMOX1 (heme oxygenase 1)
- HSPA13 (heat shock protein family A (Hsp70) member 13)
- HSPA1A (heat shock protein family A (Hsp70) member 1A)
- HSPA5 (heat shock protein family A (Hsp70) member 5)
- HSPA6 (heat shock protein family A (Hsp70) member 6)
- HSPA8 (heat shock protein family A (Hsp70) member 8)
- HSPH1 (heat shock protein family H (Hsp110) member 1)
- HTATIP2 (HIV-1 Tat interactive protein 2)
- IFRD1 (interferon related developmental regulator 1)
- IGKV1-5 (immunoglobulin kappa variable 1-5)
- IGKV4-1 (immunoglobulin kappa variable 4-1)
- INSIG1 (insulin induced gene 1)
- LMO4 (LIM domain only 4)
- MAFB (MAF bZIP transcription factor B)
- MCL1 (MCL1 apoptosis regulator, BCL2 family member)
- ME1 (malic enzyme 1)
- MED1 (mediator complex subunit 1)
- MTHFD2 (methylenetetrahydrofolate dehydrogenase (NADP+ dependent) 2, methenyltetrahydrofolate cyclohydrolase)
- NEFM (neurofilament medium chain)
- NFATC1 (nuclear factor of activated T cells 1)
- NNMT (nicotinamide N-methyltransferase)
- NQO1 (NAD(P)H quinone dehydrogenase 1)
- NQO2 (N-ribosyldihydronicotinamide:quinone dehydrogenase 2)
- NRCAM (neuronal cell adhesion molecule)
- PCK2 (phosphoenolpyruvate carboxykinase 2, mitochondrial)
- PELI1 (pellino E3 ubiquitin protein ligase 1)
- PFKFB3 (6-phosphofructo-2-kinase/fructose-2,6-biphosphatase 3)
- PIR (pirin)
- PLIN2 (perilipin 2)
- PPP1R15A (protein phosphatase 1 regulatory subunit 15A)
- PROM1 (prominin 1)
- PSAT1 (phosphoserine aminotransferase 1)
- RBM6 (RNA binding motif protein 6)
- RETREG1 (reticulophagy regulator 1)
- RGS1 (regulator of G protein signaling 1)
- RHOB (ras homolog family member B)
- SCD (stearoyl-CoA desaturase)
- SEL1L3 (SEL1L family member 3)
- SERPINH1 (serpin family H member 1)
- SLC1A4 (solute carrier family 1 member 4)
- SLC39A14 (solute carrier family 39 member 14)
- SLC3A2 (solute carrier family 3 member 2)
- SLC7A1 (solute carrier family 7 member 1)
- SLC7A11 (solute carrier family 7 member 11)
- SQSTM1 (sequestosome 1)
- TGFBI (transforming growth factor beta induced)
- TSC22D3 (TSC22 domain family member 3)
- TXN (thioredoxin)
- TXNRD1 (thioredoxin reductase 1)
- UGDH (UDP-glucose 6-dehydrogenase)
- VCAM1 (vascular cell adhesion molecule 1)
- XBP1 (X-box binding protein 1)
- ZFAND5 (zinc finger AN1-type containing 5)
- ZNF638 (zinc finger protein 638)

Decreased expression (50):
SORL1, KLK2, RAB4A, ADD3, MACF1, NREP, CCL5, ACP3, TARBP1, ARHGDIB, SPDEF, CKB, PEG10, NPDC1, RPL31, MATN2, LDHB, LGALS3BP, KRT15, DKK3, HOXA10, LGALS1, ALDH1A3, RAB40B, ACTG2,
PLAAT4, TACSTD2, NKG7, STEAP1, TFPI2, NT5DC2, SCGB2A1, CRYBG1, TSPAN5, KLK3, MYBL1, NUP93, SRPX, F3, CYP4B1, DKK1, NR2F1, B3GNT1, ARHGAP6, TARP, SLC26A2, OXTR, CAMK2N1, OBSL1, GPRC5B
